MGS283 C2c12 myoblast overexpression miR34a v control GSE26764
Homo sapiens, Enrichr library SysMyo Muscle Gene Sets

Study: GSE26764
Set type: genes differentially expressed in disease samples or models against controls
Resource: http://sys-myo.rhcloud.com/

Up-regulated or higher (300):
1110059M19RIK, 1700007E05RIK, 1700007K13RIK, 1700088E04RIK, 1810011O10RIK, 4833403I15RIK, 4833427G06RIK, 6720456H20RIK, 9230110C19RIK, A330021E22RIK, A630033H20RIK, ACSL3, ACTC1, ADAMTS5, ADAMTSL3, ADSS1, AGBL3, AI429214, AI464131, AK129341, AKAP6, ALDH3A1, ALDH6A1, ALPK3, ANKRD2,
APOBEC2, AR, ARHGAP44, ARHGDIB, ARMCX6, ARPP21, ASPN, ATOSA, ATP2A1, ATP6V1G1, AU018091, B3GALT5, BBS5, BBS7, BC005764, BC022687, BC067074, BEST1, BNIP3, BPHL, BTG2, C1QTNF3, CADM1, CAND2, CAP2,
CAR8, CASQ1, CASQ2, CCDC122, CCDC141, CCDC74A, CCL9, CD28, CD36, CD53, CHIC1, CHRNG, CHST15, CKM, CMBL, CMTM3, COX8BP, CP, CTNS, CTRB1, CXCL13, DAAM2, DCLK1, DCN, DDC,
DEFB41, DEFB47, DHRS11, DHX32, DIO2, DLL1, DNAAF3, DNAI4, DNAJC24, DPEP1, DPYD, DRC2, DRC9, DUSP13B, DUSP3, DYNC2LI1, DYRK1B, EEIG1, EIF5A2, ELL2, ELMOD2, ELOVL7, ENPP5, ERBB3, ETV1,
FAM78A, FBXL20, FBXO16, FBXO36, FGF7, FMR1, FNDC5, FRMPD1, G630090E17RIK, GAS6, GJA5, GLCCI1, GLRB, GM11992, GM13212, GM15109, GM166, GPM6B, GPNMB, GPR176, GRAMD1B, HECW1, HES6, HGF, HJV,
HMGA2, HPGD, HTR2B, HTRA3, IFI47, IFT70B, IFT74, IGF1, IGLJ1, INPP4B, INSIG1, ITGA11, ITGB6, KCNQ4, KIF1A, KIF9, KLHL30, KLHL31, KLHL41, KLHL5, LAMA2, LGALS3BP, LGR6, LIN7C, LIX1,
LMOD2, LMOD3, LPL, LRRC73, LY6F, MAMSTR, MAP3K7CL, MB, MEF2C, MEIG1, MIR133B, MIR206, MOK, MORN2, MOSMO, MROH1, MSS51, MXD4, MYBPH, MYCL, MYH1, MYH3, MYH8, MYLK2, MYLK4,
MYOG, MYOZ2, N4BP2, NDRG4, NDST4, NEB, NECAB1, NME5, NMRK2, NOX4, NPTX1, NSUN3, OGDHL, OSCP1, OSTM1, P2RX3, P2RX4, PALMD, PAPPA, PARM1, PCDHB21, PCDHB22, PDE2A, PDGFD, PDK1,
PDLIM3, PI4K2B, PIH1D2, PIK3IP1, PPARGC1A, PPIP5K2, PRKAA2, PRXL2A, PTEN, PTPRD, PVALB, RAP2B, RAP2C, RBFOX1, RBM24, RCAN2, RCOR1, RENBP, RHOBTB1, RO60, ROPN1L, RPGRIP1L, RSPH9, SACK1B, SCARNA13,
SELP, SEMA3C, SEMA3D, SERPINB9E, SERPINB9F, SETD7, SFRP2, SGCB, SGCG, SGSH, SLC16A2, SLC19A2, SLC25A36, SLC2A13, SLC35A5, SLC36A1, SLC38A6, SLC40A1, SLF2, SMPDL3A, SMPX, SMYD1, SNTB1, SNX7, SORBS2,
SPSB1, SRL, SSPN, STAC3, STC2, STK36, STRBP, STYXL2, SYNPO2L, TAFA5, TCN2, TCTN2, TECRL, TGFBR2, TM6SF1, TMEM170B, TMEM182, TMEM184A, TMEM231, TMEM53, TMOD1, TNFRSF11B, TNNC1, TNNT1, TNNT3,
TOB1, TRIM55, TRIM72, TRIQK, TRP53INP1, TSPAN32, TSPAN33, TTN, TXLNB, UGDH, UNC45B, USP17LA, USP25, VASH2, WDR19, WDR35, WDR6, WHRN, XIRP1, YPEL2, ZBTB18, ZDHHC1, ZFP36L1, ZFP667, ZIM1
